# Melanomas Pre Mapki Treatment GSE75313 1

Organism: Homo sapiens
Source: Enrichr library RNAseq Automatic GEO Signatures Human
Set type: genes differentially expressed between conditions of a GEO RNA-seq study

Up-regulated or higher (250):
MYBBP1A, C1DP1, RARA, TOP1MT, AC255361.1, SLX1A, IL11RA, STRIP2, SIPA1, HIVEP3, PLBD1, PGGHG, SLC25A22, TMEM67, PNMA8A, RAB3D, BRD9, RP4-539M6.19, PIM2, TAMALIN, ANKRD34A, DDX28, HYI, FRMD4B, IGF2BP3,
COL19A1, THEMIS2, SNX8, MPST, ITGB2, TLE3, M1AP, POLR3K, CTNNA1P1, SCARB1, CHEK2, GGCT, SLC6A15, CRACR2A, ISG20, CH17-264B6.3, NUDT1, KIAA1671, RNF216P1, TCF7L1, KCNQ5, PDCD6, AMD1P4, MRPS34, SQSTM1,
PDGFRL, ACOT12, TPCN1, GSTO1, COA6, LTBP4, MMP1, ACP6, CHCHD10, RILP, CYP4F8, DERL3, CYB5R2, ITGA4, IER3, UQCR10, CD40, RP11-178L8.4, LYPD3, POC1B, SELENOO, DPYSL3, SEMA4A, RBM47, MAGEL2,
FLI1, KCNS3, PRDM16, SH3KBP1, AGTRAP, PFKFB3, TGM2, GALM, OTULIN, UCN2, CLNK, SLC30A10, SLC66A1, MLXIP, CENPM, NR6A1, ACD, DAB1, RAB3C, JAK3, RPA3, ACOT7, TMUB1, VIM, CCDC28A-AS1,
SHMT1, TST, ABHD11, NDUFS6, MAPK11, NTHL1, PKN3, ARHGEF16, S1PR2, AP5Z1, PC, IKBKE, CLIP2, CTSL, SLC29A2, USP54, RP11-343C2.11, NR1D1, BZW2, PPARGC1A, KCTD17, TEAD2, FUOM, MRPS18A, MMP11,
AC011330.5, CHST6, MAP1LC3A, FRMD4A, PLD2, KCNE3, PRMT2IP, LAMA1, RP11-276H19.4, NHERF2, ERCC1, TMEM229A, TNFRSF1B, IL6R, AC026248.1, HS6ST2, FNTB, GSR, METTL26, SLC25A5, ISYNA1, PLLP, PRICKLE3, TPD52L1, TTLL12,
OXCT2, HIC1, CHD7, SLC13A3, ELMO1, PPP1R3B, STEAP1, PRIMA1, CLDN15, PI15, MRPL36, ADGRV1, PELI2, CTSE, SLC39A4, FEM1C, KITLG, CERKL, PYGB, LRP5L, TGFB3, TRABD, ABCB9, ARHGAP22, S100A4,
CTC-435M10.3, SLC18A1, CIT, KIAA0930, GLB1L2, IFITM3, FLT1, FAHD2A, RADIL, ATP6V1F, TMEM51, SCUBE3, SLC31A1, TIMP3, SLC43A3, GLA, ORAI1, RAB38, ETFB, RP11-599J14.2, UCP2, RAB15, HMGA1, FBXO41, ADGRE5,
ATAD3B, RRP7A, SLC15A3, COL15A1, BCL2L11, CD68, RRP7BP, PFKFB4, NUP50, PLTP, IL4R, RCC1L, ECI1, TAFA3, BTG1, SERPINF1, RNF43, PRRX1, B3GNT7, NT5E, PCOLCE, MTARC1, RP11-235E17.2, OAF, ITGB8,
SRGAP2, NHSL1, NPL, ARHGEF19, GALE, RP11-347C12.1, SLFN13, STMN3, PNPLA3, KCNK5, HOXB6, MAD2L1BP, RP11-529K1.3, PSMG3, RPGR, LPXN, SLC2A3, MCAT, TRAP1, PHYHD1, TNFRSF1A, PCSK5, CREM, SCGB2B2, DMTN

Down-regulated or lower (250):
ABHD13, AC010547.9, AC098614.2, ACTG1P20, AJM1, AL589743.1, AMOTL2, AMY2B, ANKRD19P, ANXA1, AP000275.65, APC2, APPBP2, ARB2A, ARGLU1, ARHGEF18, ARMC8, ASB8, ATF3, ATP11B, ATP2C1, AZI2, BMERB1, BMP7, BMPR2,
BOC, C20orf204, CAMK2G, CAMSAP2, CAPN7, CASP7, CATSPERQ, CAV1, CCDC186, CDC37L1, CDK14, CEP97, CFLAR, CICP16, CLIC4, COA5, COL4A1, COL6A2, COX20, CREB3, CROT, CTD-2561J22.2, CTDSP1, CTIF, CXXC5,
CYP2D6, CYP39A1, DDX5, DEPTOR, DNAJB2, DPYSL2, DUSP8, DUXAP9, DYNLL2, EIF4A2, ELOVL7, ENDOV, EPM2AIP1, FAM13B, FAM171B, FBXL5, FER, FHDC1, FHL1, FRG1CP, FST, FSTL1, GABPB1, GCNT1, GOLGA2,
GOLGB1, GOLIM4, GOSR1, GPX8, H4C15, H4C5, H4C8, HACD2, HNF4G, HYCC2, ID3, IL6ST, ISY1-RAB43, ITGB1, JMY, KCNRG, KDM4B, KIAA0513, KIDINS220, KIF13A, KRT8P12, LAPTM4A, LATS2, LIG4, LINC00680,
LMO4, LMX1B, LNPK, LPP, LRRC7, LRRC8D, LYSMD3, MBNL1, MBNL2, MEX3B, MRPL33, NCOA5, NEK10, NFIC, NR1D2, NR2C2, NTPCR, NUDT16, ORMDL1, ORMDL3, PALM2AKAP2, PAM, PAQR9, PCDHB8, PCDHGA4,
PCDHGB2, PCYT1A, PEX2, PFN2, PGBD5, PGRMC2, PINK1, PLAGL1, PMF1-BGLAP, PMS2P9, POGLUT1, POLH, PPIC, PPP2R3A, PPP3CA, PREPL, PRKCA, PTK7, PTPN14, PTPN21, PURB, PXMP4, RAB40B, RAB6B, RABL3,
RAF1, RANBP6, RAPH1, RBM5, RHBDL3, RHOBTB3, RNASEH2C, RNF11, RP11-326A19.5, RP5-850E9.3, RPL4P4, RSRP1, RTL6, RTN4RL1, RYK, SAMD9, SAP30L, SCAMP1, SEC22B, SEC61A1, SELENOT, SETD2, SGCB, SH3RF3, SIAH2,
SIDT1, SIM2, SLAIN2, SLC15A1, SLC51A, SLC9D1, SLIT3, SMAD1, SMAD6, SMIM10L1, SNN, SNX4, SOS1, SPIN4, SPINK1, SPOPL, SPTLC2, SRF, SRPRB, SSBP2, SSR3, STAG1, STAT5B, STK17A, SUPT3H,
SUSD5, SYDE2, SYNE1, TAS2R5, TBC1D19, TES, TET2, TEX9, THRB, TLN1, TMEM237, TMEM43, TMUB2, TNRC6C, TNS3, TOX2, TSPYL4, TTC14, UBA5, UBE2E2, UBE2E3, UBR3, UPF3A, USP13, USP33,
VSTM2L, WDR48, WNT5A, XDH, ZBED11, ZBED8, ZBTB4, ZBTB5, ZDHHC23, ZNF112, ZNF148, ZNF165, ZNF252P, ZNF271P, ZNF44, ZNF441, ZNF561, ZNF562, ZNF709, ZNF776, ZNF778, ZNF791, ZRANB2, ZSCAN31, ZZZ3

Study: GSE75313
